Organism: Homo sapiens
Source: Enrichr library LINCS L1000 Chem Pert
Set type: genes differentially expressed after treatment with a drug or compound
Resource: https://clue.io/

Up-regulated or higher (108):
LDLR, ASS1, CES2, CITED2, NUPR1, GAS6, KLK11, EFNA1, ORAI3, CDC42BPA, MVP, DHCR24, ASAH1, H2BC12, MAF, ZNF91, DPP4, MDM2, SULF1, NEAT1, ISCU, NCF2, SESN1, AOPEP, RCBTB2,
ROBO1, WFDC1, CFB, VAT1, HMOX1, DHCR7, TMEM230, SLC34A2, C6orf62, CDKN1A, RABGGTB, SOCS2, GOLGA8B, HTATIP2, TM7SF2, HEXIM1, PEG3, AOX1, ZMAT3, VWA5A, SLC67A1, CYP4B1, TNFRSF10B, HSPB8, TBX3,
SCNN1A, KCNMA1, MXRA5, PGGHG, INSIG1, MYO6, SQLE, ACKR3, FCGBP, GADD45A, REG1A, KRT15, LIMCH1, FADS1, TRPS1, TPP1, TSPAN31, PYCARD, NMRK1, TIGAR, PRKD1, ITFG1, SC5D, IDI1, MSMO1,
PRKCH, FAS, FDXR, APBB2, EPPK1, FDFT1, H2AC6, PPL, RGS1, N4BP2L2, BTG2, RPS27L, ATF3, CYP51A1, H2BC5, LPAR6, CCNG1, DDB2, DYRK3, HMGCS1, TRIM22, CD93, CYFIP2, TUBB2B, GATA3,
CD55, SPP1, CYTH1, RSRP1, SULT1C2, SYBU, RASSF2, OSBPL9

Down-regulated or lower (180):
ADH1B, AKAP7, AKR1C3, ANP32E, APOBEC3B, ASF1B, ASPM, ATAD2, AURKA, AURKB, BIRC5, BRCA1, BUB1, BUB1B, BUB3, CCNA2, CCNB1, CCNB2, CCNE2, CDC20, CDC25A, CDC45, CDC6, CDCA3, CDCA8,
CDK1, CDKN3, CDT1, CENPA, CENPE, CENPF, CENPN, CENPU, CEP55, CHEK1, CHEK2, CIT, CKAP2, CKS1B, CKS2, COL1A2, COL4A2, COL6A2, CSE1L, CXCL12, CXCL14, DBF4, DCK, DEPDC1, DHFR,
DKK1, DLGAP5, DONSON, DSCC1, DTL, E2F8, ECT2, ENPP2, EXO1, EZH2, FABP5, FABP7, FANCG, FANCI, FBXO5, FEN1, FHL1, FOXM1, FZD7, GAL, GGH, GINS1, GINS2, GTSE1, GUCY1A1,
H2AX, H2AZ1, H2AZ2, HJURP, HMGB1, HMGB2, HMMR, IGFBP4, KIF11, KIF14, KIF15, KIF18B, KIF20A, KIF23, KIF4A, KIFC1, KPNA2, LMNB1, LMNB2, LPAR1, MAD2L1, MAP2K6, MBP, MCM10, MCM2,
MCM3, MCM4, MCM5, MCM6, MCM7, MELK, MGP, MIS18A, MKI67, MSX1, MYBL1, MYBL2, NCAPD2, NCAPG, NCAPG2, NCAPH, NDC80, NEIL3, NEK2, NRGN, NSD2, NUSAP1, OIP5, PAICS, PBK,
PCLAF, PIMREG, PLK1, PLK4, PLTP, PRC1, PRIM1, PTGDS, PTTG1, RACGAP1, RAD51, RAD51AP1, RAD54B, RFC2, RFC3, RFC4, RFC5, RFWD3, RGS4, RNASEH2A, RRM2, SHCBP1, SKP2, SMC2, SMC4,
SNRPB, SPAG5, SPARC, SPARCL1, SPATS2L, SPC25, SPDL1, SPRY2, STMN1, SUV39H1, TACC3, TFPI2, TGFBR2, TIMELESS, TIMP3, TK1, TMPO, TOP2A, TPX2, TRIP13, TROAP, TTK, TUBB, TUBB4B, TYMS,
UBE2C, UBE2S, VRK1, YKT6, ZWINT

Set: LJP005 A375 24H-dovitinib-10
